Gene set: RXFP1 knockdown 96h HCC515
Species: Homo sapiens
Database: Enrichr library L1000 Kinase and GPCR Perturbations
Set type: genes differentially expressed after knockdown, knockout, mutation or overexpression of the named gene
Resource: https://clue.io/

Up-regulated or higher (300):
ABHD18, ACOT9, ACRV1, ADAMTS9, AKAP4, AKIP1, ALDH3B2, AOAH, APOBEC3G, ARL6IP1, ARSL, ASNSD1, AURKA, B4GALNT1, BCKDK, BCL2, BCL7C, BRF2, C11orf58, C1orf35, C9ORF38, CAD, CAPZA1, CCDC15, CCDC57,
CCDC7, CCDC9, CCNK, CCT6A, CDK20, CENPE, CERS6, CINP, CIZ1, CLBA1, CNNM1, CNTLN, COPS8, COPZ1, CPSF1, CRISPLD2, CTTN, CWC25, DCAF10, DCAF17, DCLK2, DDHD2, DDO, DEFB1, DENND2D,
DGCR11, DIAPH2-AS1, DLC1, DLG3, DLK2, DNAJA2, DNAJA3, DUSP8, DYM, EEF1A1, EGR1, ERCC6L, ERG28, ERH, ESR1, EYA3, FAN1, FBXO40, FBXW4P1, FGFBP1, FOXE3, GLI2, GNAI3, GPLD1, GPR27,
GRAP2, GRM8, GTF2IRD1, GUK1, GUSBP11, GZMB, GZMH, HAAO, HABP4, HDGF, HFE, HIF1AN, HLA-F-AS1, HNF4G, HNRNPK, HNRNPUL1, HOXA5, HOXC4, HRH4, HSPB1, HTR2B, HUNK, IFNA6, IGKV1-5, IGLL3P,
IL18R1, IL19, IL1RAPL2, IL25, IL36RN, INSL3, IPO7, IQSEC3, ITIH5, KCNA5, KCTD5, KHDRBS1, KIAA1654, KIR2DS5, KIR3DL1, KMT2D, KRT19P2, KRT37, L2HGDH, LBH, LCOR, LDHC, LGI2, LILRA1, LIMK1,
LIMS3, LOC100134713, LOC644450, LPO, LRPPRC, LSG1, LZTS1, MARS1, MBL1P, MDH2, MEAF6, MED18, MED24, MEX3D, MFAP1, MORF4L1, MORF4L2, MRPS10, MSX1, MSX2, MTAP, MTMR14, MTNR1A, MVD, MYCNOS,
MYL12A, NCOR2, NEUROD2, NF1, NHLH2, NIPSNAP2, NME8, NPAP1, NPHS2, NPIPB3, NPY4R, NRAS, NRF1, ODAD2, OGA, ONECUT1, OR1G1, OR2H1, OR3A2, OTULINL, PABPN1, PASK, PIK3R3, PIP4K2B, PKDREJ,
PKNOX2, PLA2R1, PLSCR4, PLXNB3, PMCH, PNMA2, PNN, POLR2B, POT1, POTEKP, PPARD, PPP2R5D, PRB3, PRPF18, PRPF3, PRRC2B, PSMA3, PSME2, PTPN22, QTRT1, RAB11FIP5, RAB40B, RASL10A, RAX, RBM12,
RBMS2, RDH8, RFPL2, RNF40, RPL10, RPL13A, RPL19, RPL23A, RPL23AP32, RPL32, RPL41, RPL7, RPRM, RPS15A, RPS18, RPS20, RPS24, RPS8, RRAS, RREB1, RRH, RTEL1, SAMD14, SAMD4A, SERPINB13,
SH2D3C, SHMT2, SKP1, SLC1A7, SLC25A22, SLC25A30, SLC30A5, SLC34A2, SLC35E1, SLC52A1, SMIM8, SNRPA, SNX3, SNX7, SPAG11A, SPRR2B, SSX7, STAM2, STMN3, STX2, SULT1C2, SYMPK, TAAR3P, TACC1, TACR3,
TAF5L, TAS2R4, TCF4, TFEC, THAP3, THTPA, TLN1, TLR3, TMUB2, TNFSF18, TRBV10-2, TRGV5, TRIAP1, TRIM3, TRIM52, TRMT2B, TRPC1, TSC22D3, TSPAN9, TTLL5, TUBB7P, U2SURP, UBXN8, UFD1, VPS45,
VWF, WDR45B, WDR76, WFDC8, WFS1, WNT8B, WRNIP1, WTAP, WWC2, XYLB, ZC3H7B, ZFYVE26, ZIC1, ZIC4, ZNF142, ZNF16, ZNF221, ZNF3, ZNF34, ZNF480, ZNF576, ZNF611, ZNF696, ZNF804A, ZNF839

Down-regulated or lower (300):
BMPR1A FAABTP POU3F4 RBMY2FP ABHD6 SLC25A31 DELE1 TCEAL2 ARCN1 SCAMP3 FAIM2 AQP3 RPS6KA4 DNAH7 MEAK7 CYP2C19 RAB4B SDC4 ST8SIA3 PHACTR4 GPR132 ZCWPW1 PRCC NPBWR2 KDM1A
ITGB6 TAB1 ZNF652 IL17A UBC HDDC2 AKIRIN2-AS1 CDR2 ATP5F1C SOCS3 GLRB ARAF HS3ST3B1 RRBP1 MRPS14 AGBL2 GTPBP10 THNSL1 CCDC40 SARDH PLA2G10 HSPA1L PURG DSCC1 SPHK2
UNC5C LIMK2 KCNJ10 TRPC4AP LENEP LOC100131298 EPB41L1 PEX7 CYBRD1 RAD51 FHL2 RPL7A NEUROG2 KIFC1 MTA2 CEBPG TLX2 DIAPH1 AANAT SEMA4G AUNIP RGS13 STX1A BAZ2B ARHGEF9
SAXO6 TSSK1B GRIP1 STX10 PHAF1 HYDIN ELF1 RXFP3 UBXN4 AGO3 H2AC25 NOL4 IFT27 DENND2A SETD6 PLA2G3 ABTB2 DYNC2LI1 TMEM204 PELO RIBC2 PHF3 USP2 FBXL15 SEPTIN2
INTS14 GFRA3 ABCC6 RUNX2 GRM7 LMTK1 CCAR2 SUCLG2 NBPF10 CACNB1 SYTL2 ADAM22 PRKAA1 GRIK4 ZNF493 ADRA1A MYO7B CERT1 RPL3L GRIA3 FKBP1B CHRNA3 PPP1R3D CFAP298 TUFM
SDC1 PTP4A1 SIRT4 MAP2K1 NEK1 TSGA10 SRY FAM215A GHSR WDR11 SPACA1 ZNF292 BMP8A AZGP1P1 BRD3OS PHKG1 SEC14L4 DCAF7 NGF ESRRA MTM1 TSSK2 GPR137 SCRN3 PROX1
DNAJB14 AGGF1 CNKSR2 SERINC1 GAREM1 ICE2 FCN2 ABHD8 ASIC4 EDAR DUSP6 PSMB2 HCRT PHLDA2 PDE3B RASSF8 PSPN HGH1 BAD LGSN BCHE LRRC41 CAPN11 LPA ST20
CLK3 SOX2 DYNC2H1 MYH4 TDRD12 UTP25 ANKRD26 PRDM5 WNT1 SIRT5 CACNA1F ABI2 CCNJL MRPL49 RNF13 KIF25-AS1 OBSCN RIC3 EFNA4 ENTPD7 TMEM238L RALGDS RND3 PRKCD CCDC121
TRIM14 CARTPT GATA1 CROCC SHH RALGAPA1 HS2ST1 CC2D1A NIPAL3 SPA17 PCCA MGAT5 TK2 KIF11 EPB41L5 NTN1 ATP1B1 SCAMP2 PCDHA5 PPEF2 NSUN7 MAGI2 ELOA2 NR4A2 DNAAF8
POP1 FSCN2 RAB3GAP2 NDE1 ELAC2 DLEC1 IFT54 TLN2 RAB40AL DDX52 GALR1 OPRL1 ESRRB H2AZ2 HTATSF1 DALRD3 YPEL1 ACP2 ADGRB3 CEP295 ZNF157 EIF3K CACNA1E SH3GL2 SCNN1D
FANCC H1-6 TRAK2 PAFAH1B3 ANGEL2 SNX1 TRAIP AKAP6 NUBP2 KRT31 DDB1 SLC5A5 SSBP1 NFATC3 MLLT10 MUC4 KIFBP IER3 RYBP PCIF1 TEX10 MINDY3 ATP1A2 PROZ PGAM1
DSCAM ZNF467 ODF1 PARM1 SLC22A1 PCDHGA11 RBFA TTF1 PPP3CA BEST1 MKRN3 ZNF148 PTTG2 CKAP5 NR2F6 OPRD1 DIAPH2 HOXB8 ZMYND10 ARHGEF38 HRC HHLA2 ETV3 OR2F1 PCDHA2
